Organism: Homo sapiens
Source: Enrichr library LINCS L1000 Chem Pert
Set type: genes differentially expressed after treatment with a drug or compound
Resource: https://clue.io/

Up-regulated or higher (135):
- P4HTM (prolyl 4-hydroxylase, transmembrane)
- MELK (maternal embryonic leucine zipper kinase)
- GNAQ (G protein subunit alpha q)
- FRMPD1 (FERM and PDZ domain containing 1)
- ASB4 (ankyrin repeat and SOCS box containing 4)
- CTBP1 (C-terminal binding protein 1)
- EIF2D (eukaryotic translation initiation factor 2D)
- MAP3K4 (mitogen-activated protein kinase kinase kinase 4)
- KLHL26 (kelch like family member 26)
- BPESC1 (blepharophimosis, epicanthus inversus and ptosis candidate 1)
- EPOR (erythropoietin receptor)
- KLF3-AS1 (KLF3 antisense RNA 1)
- HNRNPH2 (heterogeneous nuclear ribonucleoprotein H2)
- IGHM (immunoglobulin heavy constant mu)
- WASHC3 (WASH complex subunit 3)
- EIF4B (eukaryotic translation initiation factor 4B)
- ALAS1 (5'-aminolevulinate synthase 1)
- CCNA1 (cyclin A1)
- GRWD1 (glutamate rich WD repeat containing 1)
- NSG2 (neuronal vesicle trafficking associated 2)
- ARL4C (ARF like GTPase 4C)
- DNTTIP2 (deoxynucleotidyltransferase terminal interacting protein 2)
- NR0B2 (nuclear receptor subfamily 0 group B member 2)
- HFE (homeostatic iron regulator)
- CCDC144A (coiled-coil domain containing 144A)
- EID1 (EP300 interacting inhibitor of differentiation 1)
- IDH3B (isocitrate dehydrogenase (NAD(+)) 3 non-catalytic subunit beta)
- ZNF91 (zinc finger protein 91)
- GRTP1 (growth hormone regulated TBC protein 1)
- TMEM97 (transmembrane protein 97)
- ACTL7A (actin like 7A)
- BRCA1 (BRCA1 DNA repair associated)
- BAX (BCL2 associated X, apoptosis regulator)
- PAGR1 (PAXIP1 associated glutamate rich protein 1)
- HERC6 (HECT and RLD domain containing E3 ubiquitin protein ligase family member 6)
- AMHR2 (anti-Mullerian hormone receptor type 2)
- HEMK1 (HemK methyltransferase 1, mitochondrial release factors N(5)-glutamine)
- NPY (neuropeptide Y)
- DLGAP2 (DLG associated protein 2)
- NR0B1 (nuclear receptor subfamily 0 group B member 1)
- ZNF83 (zinc finger protein 83)
- CHRDL1 (chordin like 1)
- FBXO24 (F-box protein 24)
- ANGEL2 (angel homolog 2)
- CMPK1 (cytidine/uridine monophosphate kinase 1)
- ATP6V0A2 (ATPase H+ transporting V0 subunit a2)
- CAT (catalase)
- FOSL2 (FOS like 2, AP-1 transcription factor subunit)
- FGF7 (fibroblast growth factor 7)
- ABRAXAS2 (abraxas 2, BRISC complex subunit)
- ATXN2L (ataxin 2 like)
- GHR (growth hormone receptor)
- TCP11L1 (t-complex 11 like 1)
- DERA (deoxyribose-phosphate aldolase)
- ARFGEF1 (ARF guanine nucleotide exchange factor 1)
- CD164 (CD164 molecule)
- HCG4B (HLA complex group 4B)
- KCNQ2 (potassium voltage-gated channel subfamily Q member 2)
- DNMT3L (DNA methyltransferase 3 like)
- GNAI3 (G protein subunit alpha i3)
- ZNF862 (zinc finger protein 862)
- AAK1 (AP2 associated kinase 1)
- CPNE3 (copine 3)
- ARID1A (AT-rich interaction domain 1A)
- COL18A1 (collagen type XVIII alpha 1 chain)
- ASH1L (ASH1 like histone lysine methyltransferase)
- ASGR2 (asialoglycoprotein receptor 2)
- ARHGAP33 (Rho GTPase activating protein 33)
- FBXW10B (F-box and WD repeat domain containing 10B)
- ALAD (aminolevulinate dehydratase)
- BAP1 (BRCA1 associated deubiquitinase 1)
- BNIP3 (BCL2 interacting protein 3)
- DYRK1A (dual specificity tyrosine phosphorylation regulated kinase 1A)
- GP6 (glycoprotein VI platelet)
- TEDC2 (tubulin epsilon and delta complex 2)
- VCAM1 (vascular cell adhesion molecule 1)
- IGSF3 (immunoglobulin superfamily member 3)
- AMACR (alpha-methylacyl-CoA racemase)
- TCL6 (T cell leukemia/lymphoma 6)
- ITSN1 (intersectin 1)
- FGF12 (fibroblast growth factor 12)
- DDX52 (DExD-box helicase 52)
- DNAH3 (dynein axonemal heavy chain 3)
- DST (dystonin)
- BCAR3 (BCAR3 adaptor protein, NSP family member)
- EXOC7 (exocyst complex component 7)
- PLXND1 (plexin D1)
- DENND6B (DENN domain containing 6B)
- DHRS12 (dehydrogenase/reductase 12)
- AGPAT1 (1-acylglycerol-3-phosphate O-acyltransferase 1)
- AURKA (aurora kinase A)
- PTPN6 (protein tyrosine phosphatase non-receptor type 6)
- CLEC16A (C-type lectin domain containing 16A)
- CD44 (CD44 molecule (IN blood group))
- ARHGAP35 (Rho GTPase activating protein 35)
- NRG1 (neuregulin 1)
- CCKBR (cholecystokinin B receptor)
- MFNG (MFNG O-fucosylpeptide 3-beta-N-acetylglucosaminyltransferase)
- BTF3P11 (basic transcription factor 3 pseudogene 11)
- EN1 (engrailed homeobox 1)
- GNB5 (G protein subunit beta 5)
- XK (X-linked Kx blood group antigen, Kell and VPS13A binding protein)
- CBLL1 (Cbl proto-oncogene like 1)
- CLCA2 (chloride channel accessory 2)
- F7 (coagulation factor VII)
- ADPRH (ADP-ribosylarginine hydrolase)
- COL1A1 (collagen type I alpha 1 chain)
- ZNF586 (zinc finger protein 586)
- KCNK10 (potassium two pore domain channel subfamily K member 10)
- ACOX1 (acyl-CoA oxidase 1)
- CRH (corticotropin releasing hormone)
- IL17RC (interleukin 17 receptor C)
- AP3S2 (adaptor related protein complex 3 subunit sigma 2)
- CCND2 (cyclin D2)
- HMOX2 (heme oxygenase 2)
- ZNF821 (zinc finger protein 821)
- CFH (complement factor H)
- AKAP17A (A-kinase anchoring protein 17A)
- CCNA2 (cyclin A2)
- JAK3 (Janus kinase 3)
- TCF3 (transcription factor 3)
- PIMREG (PICALM interacting mitotic regulator)
- XPNPEP1 (X-prolyl aminopeptidase 1)
- CLPTM1 (CLPTM1 regulator of GABA type A receptor forward trafficking)
- GTF2H3 (general transcription factor IIH subunit 3)
- ITGA2B (integrin subunit alpha 2b)
- CTNNA1 (catenin alpha 1)
- PLS1 (plastin 1)
- MARS1 (methionyl-tRNA synthetase 1)
- CDO1 (cysteine dioxygenase type 1)
- DNASE1L3 (deoxyribonuclease 1L3)
- AKR1C2 (aldo-keto reductase family 1 member C2)
- ELK1 (ETS transcription factor ELK1)
- NUDCD3 (NudC domain containing 3)
- COLGALT2 (collagen beta(1-O)galactosyltransferase 2)

Down-regulated or lower (99):
AASDHPPT, ABHD2, ACSBG1, ADGRE5, ADM, AIMP2, AKTIP, ANKRD12, APBB2, ARHGAP25, ARHGEF7, ARID5B, ASCL1, ASGR1, AURKA, B3GALT1, BAHCC1, BCR, BIN1, BMP1, BMP4, BNC2, CAPN1, CASKIN2, CBS,
CCL18, CD40, CD81, CD84, CDK10, CDKN1C, CGGBP1, CLCNKB, CLN3, CLN8, CNOT4, CNOT6, COIL, CRB1, CRIPT, CSGALNACT2, DAXX, DGKA, DHRS2, DMAC2L, DNAJB5, DTNA, ECEL1, EMX1, EP300,
ERAP1, ERGIC3, ERLIN1, EVX1, EYA2, FAM149B1, FAM234B, FBXO11, FDFT1, FGA, FKBP4, FTSJ1, GAPDH, GHITM, GNA11, GNB1, HAVCR1, HFE, HLA-DMA, HLA-DRA, HMCES, HRH3, INF2, JMJD6, KCNK15,
KIF20A, KLF2, LINC01565, MTCL1, MVB12B, NIPSNAP1, NOSIP, NTRK2, PPWD1, PRR5, PUS7L, RAC2, SFN, SH3BP5, SNHG20, TIMM9, TMCO1, TNFRSF4, TOP2A, UBE3C, USP14, XBP1, ZNF493, ZWILCH

Gene set: CPC020 A549 6H-trichostatin a-10.0
